Experiment: DEAF1 OE MOUSE GSE12367 CREEDSID GENE 1682 DOWN
Species: Mus musculus (genes given as human orthologs)
Database: ChEA3 benchmark signatures
Content: genes that go down after a single transcription factor is knocked out, knocked down or overexpressed (GEO study)

Genes (159):
FTMT FRRS1L MPZL3 YWHAZ ZP3 GBP3 KLK9 VGF NAP1L3 TUBGCP6 H4C2 TMEM207 SATL1 H3C2 FGF10 KRTAP13-1 KBTBD13 TM6SF2 STK32C PPP1R1C FBP1 BHLHE22 FAHD1 CMBL ACOT2
METTL25 ELFN2 MIR17HG ENPEP NCF2 CCDC134 ERMAP CTSW OIT3 DUSP23 NRN1 PHKG1 PPCS EOMES CCL22 EPGN UBXN8 CCDC14 PRMT6 WNK3 XRN1 ACKR1 TINAG S1PR4 AGO2
CRYBA1 ICAM2 KRT33A RBM20 SLC18A2 KCTD12 CLEC1A COMTD1 UBE2O TDRD1 VGLL4 EREG FAM151B RASIP1 NBEA ANKRD13B SLC17A3 RCN1 ITLN1 LPAR4 GHSR LIPT1 MOXD2P PKDREJ OLFML1
COX7A1 HOXB8 SLC2A13 FAM124B RRP12 NRG4 USP38 H2BC4 GAREM2 RERG HABP2 PHETA2 FLI1 STK11IP MIRLET7D SYT11 AZGP1 CLEC4F RPP40 KPNA4 RUNX3 PRDM16 SNORD47 EFS OAS3
RMND5B WDR75 PHYHIP ELAVL2 CEP72 SH3YL1 SFXN4 ALX3 KBTBD7 OTP ZDBF2 DMXL2 SMCO4 RSPH10B SYNRG NPPC GBX2 TMOD4 KBTBD8 COLGALT2 BEND4 CERS2 XCL1 DEPDC1 PRRG4
RHBG COL8A2 ISLR2 KRTAP7-1 PNPLA1 LRRC3B KHK NHLRC1 RNF169 POU4F2 KRT26 JAZF1 PEX10 TATDN2 GBP6 RABEP2 TRPC3 IGSF11 XPNPEP2 CCR8 SEMA3C BNC1 IGIP SHISAL2B FAM131B
GABRE GRM8 CCNA1 HOXB9 ADAM21 H3C4 EHD3 ZBTB39 RNF208
